Organism: Homo sapiens
Source: Harmonizome dataset Tahoe Therapeutics Tahoe 100M Perturbation Atlas
Set type: drug perturbation
Association: gene-drug perturbation associations by differential expression of gene following drug perturbation
Measurement: gene expression by RNA-seq

Increased expression (100):
GAPDH VIM LAMA4 MT2A B2M IGF2 FTL RPS6 NDRG1 KYNU TMSB10 TXNRD1 POTEF AKAP12 ERO1A RACK1 TPT1 DSCAM DDX60 BHLHE40 PABPC1 CD55 EIF1 LOC102724023 SAMD9
MKLN1 HERC4 ISG15 KRT17 SP100 IMMP2L GPBP1 PERP NAP1L1 HSP90AB1 INHBA RPS8 P4HA1 USP34 ZC3HAV1 RPL31 SERPINE2 RPL37 ERC2 SPARC RPL15 RBM25 UBE2D3 NAMPT ENO1
BPTF NSRP1 IFIT2 OASL CTNNA1 RPS12 RNF145 RIGI GOLGA4 RPS3 WTAP RPL37A EIF3A SACK1A RAB7A KTN1 RPL26 SERPINE1 RPL23 INTS6 ROCK1 KMT2E SMURF1 LRRFIP1 EEF2
EFNA5 MAP3K2 MAP4K4 RPS27 COG5 ITGA5 APLP2 RPS20 ALCAM ELL2 NR3C1 ABLIM1 IGF2BP2 RABGEF1 RUNX1 FLNB BZW1 PMAIP1 USP9X TAX1BP1 GPRC5A RPLP2 LIMA1 P4HB RPL5

Decreased expression (100):
CEMIP SAMD4A ATP2C2 MYO1E LAMC2 PLAUR MMAB ERRFI1 PDE4D ATOSA IGF1R SLC24A3 SVIL AHNAK ABCG1 RAB11FIP1 MAML2 ADGRB3 MMP1 MDM2 SEMA3C PARD3 TC2N HSP90B1 GRB10
ANXA2 APBB2 RESF1 SMYD3 RORA NALF1 SETX GPC6 ANTXR2 PLEC OXR1 RBM39 ERN1 SLC20A2 CMIP ZNF217 TAOK3 C1D ARHGEF12 SDCBP2 UBE2H SGIP1 HNRNPU TMCC3 CNKSR3
SEPTIN10 MAP3K20 ANKRD36C DIAPH2 MYO10 ABI3BP PAG1 NEDD4L ZNF185 NUMB PHLDA1 MUC16 RBM47 TBL1X THSD4 ARHGAP32 FOXO1 RLIM WASL SMURF2 TRIO EMP1 EPB41L5 WARS1 ITGB4
PRKRIP1 SDC4 PDE3A NSD3 CD9 DNAJC3 ADAMTS6 ERCC6L2 TPCN1 INPP4B GMDS AK1 HMGA2 GALNT2 RBFOX2 DHRSX EXOC1 NABP1 SH3PXD2A CD59 TRIP11 ANKHD1 CDK13 KDM4B SLC5A3

Gene set: Tomivosertib_NCI-H2122
Tomivosertib perturbation in NCI-H2122 cell line (Tahoe Therapeutics)
